# Neuron-Specific Igf1R Smell Perception GSE85329 1

Organism: Mus musculus
Source: Enrichr library RNAseq Automatic GEO Signatures Mouse
Set type: genes differentially expressed between conditions of a GEO RNA-seq study

Up-regulated or higher (250):
4833420G17Rik, Abca4, Ablim1, Adgrg6, AF529169, Agrn, Ajuba, Alb, Aldob, Alox5, Alox5ap, Apoa2, Apob, Ascl1, Aspm, Atp8b1, Atp8b4, Rad54l, Aurkb, Avil, Bach2, Basp1, Baz1a, Bfsp2, Bub1,
Bub1b, Bzw2, C3, C4b, Cacng4, Calb2, Ccna2, Ccnb1, Ccnb2, Ccnf, Ccng2, Cd1d1, Cd3d, Cdc25c, Cdca8, Cdk1, Cdkn1c, Cdyl2, Cenpa, Cenpe, Cenpf, Cep152, Cep78, Cfi, Chil4,
Cish, Ckap2l, Cks1b, Clca3a2, Cnpy1, Col27a1, Col9a2, Cotl1, Crabp1, Creb3l4, Crlf1, Cxcr4, Dbf4, Ddah2, Depdc1a, Dkkl1, Dlx3, Dock11, Dock5, Dpysl3, Dpysl5, Draxin, Dsc3, E2f2, Efemp1,
Elavl4, Enc1, Epb41, Ezh2, Fam89b, Fcgbp, Folr1, Frat1, Fut1, Fxyd6, Fyb2, G6B, Gadd45g, Galnt6, Gap43, Gm14226, Gm21960, Gm8113, Gng8, Gpc2, Gpsm2, Grip2, Grk6, H1f10, H2bc27,
Hdac2, Hes6, Hmgb2, Hmgb3, Hr, Hunk, Hykk, Igfbp2, Ighv1-82, Igsf9, Il13ra2, Insm1, Iqgap3, Irag2, Itgb4, Itln1, Jarid2, Jpt1, Kcnh8, Kcnn3, Kctd15, Kif11, Kif20a, Kif23, Kif4,
Kifc1, Klhl31, Knl1, Knstrn, Limd2, Lmnb1, Lmo1, Ltbp1, Ly6h, Ly75, Mad2l2, Maff, Map4k4, Marcks, Marcksl1, Mcm2, Mcm3, Mcm7, Mex3a, Mfng, Mis18a, Mki67, Mpzl1, Mrpl48-ps, Mss51,
Mybl1, Mycl, Mycn, Nasp, Ncapg, Ncaph, Neurod1, Neurog1, Nhlh1, Nhlh2, Nid2, Nras, Nrep, Ociad2, Olig1, Olig2, Or1e36-ps1, Or2b7, Or2h2b, Or2i1, Pbk, Pbld2, Pclaf, Pde8a, Per3,
Pif1, Pik3cd, Pik3r5, Pimreg, Plekho1, Plk1, Plk4, Plppr3, Plscr2, Plscr3, Podxl, Prph, Prr36, Rbm24, Rcor1, Rcor2, Rgs13, Rhebl1, Rnasel, Rnf144a, Rnf38, Rorc, Rprm, Sack1d, Samd14,
Sbk1, Selenom, Sema4g, Serpina3n, Sgo1, Sh2d6, Sh2d7, Sh3yl1, Shb, Skint2, Slc38a6, Slco4a1, Smarcd2, Smc4, Sox11, Spc25, Spdef, Spib, Spink5, Stap1, Stil, Stk32a, Stmn1, Stmn2, Tacc3,
Tamalin, Tead2, Tedc1, Tex15, Tfap4, Tgfb3, Thbs1, Thpo, Thsd7b, Tmem131l, Tmem45b, Tmsb10, Top2a, Tox3, Tpx2, Trim62, Trpm5, Tubb2b, Tubb5, Ubd, Ube2c, Uhrf1, Vim, Vwa5b2, Wee1

Down-regulated or lower (250):
Scrn1, Mapk10, Mdga2, Kcnj5, Or5b116, Or8b50, Kcnc4, Kcna6, Acp2, Or8b49, Plekhb1, 6430548M08Rik, Get1, Cnga4, Cngb1, Pde10a, Tlcd5, Sema3e, Hectd2, Klhl5, Zfp180, Ttbk1, Gm3252, Adcy3, Dner,
Dcdc5, Plxnb3, Or2ag13, Or12k7, Fam161b, Mrpl48, Sv2b, Or5aq1, Dnajb14, Arhgap44, Clip4, Enpp1, Map1a, Dusp8, Kat2b, Exoc6b, Kcnq2, Matcap2, Tmprss11b, Faim2, Ppp1r3c, Umodl1, Kcns3, Etv3, Lztfl1,
Bbs1, Or8h7, Nipal1, Manea, Chgb, Tars3, Or10q3, Zfand2a, Nmnat2, Ccdc149, Cep290, Or13a17, Gldc, Tmcc2, Epb41l1, Ccdc39, 5031439G07Rik, Or14p1, Kbtbd11, Ufsp2, Odad4, Sertm2, Nav3, Naaa, Bbs7,
Or2av9, Or2g25, Ttll7, Or2n1c, Itga4, Myo5a, Slc25a15, Apol8, Cmip, Or5t5, Tmem269, Ppargc1a, Cep19, Lias, Serpine2, Syt14, Megf9, Trim15, Kcnab2, C130074G19Rik, Kcna2, Pnma8c, Dnal1, Pex5l, Ppp1r3b,
Ric8b, A830018L16Rik, Pcnx4, Or5h17, Rtp2, Ift70b, Ccdc40, Acot12, Whrn, Cntnap4, Trim45, Kcnip4, Abca2, Ttc9, Ctxn3, Cfap90, Pgam1, RP23-328F3.4, Or10ag2, Or5k8, 2510009E07Rik, Ric3, Gpr158, Or2ag2, Dcdc2a,
Rab11fip5, Ano2, Tmem184c, Or4s2b, Rbm43, Cfap46, Fam184a, Cfap95, Ahcyl2, Ccdc170, Cfap36, Iqcg, Grsf1, Pacrg, Stxbp5l, Phospho1, Or12j4, Btbd8, Gpr152, Or2h1b, Pde1c, Gm16223, Rfc1, Ankrd45, Cdh23,
Cacna1a, Syt1, Or13a26, Pcolce2, Or4k51, Tmem178b, OLFR43, Gng13, Hdac9, Fam81b, Galnt16, Tuba4a, Bace1, Ubxn2a, Mdh1b, Apba1, Sertad4b, Cfap69, Taar7a, Atcay, Hmox1, Slc16a6, Rhbdl3, Hcn1, Slc8a1,
Gmpr, Pip4k2a, Or4k49, Igf1r, Srxn1, Sirt2, Ppp2r2c, Nat14, Abhd6, Amigo1, Lrrn1, Gcnt7, Bcar3, Spef2, Pcdhb1, Rp2, Ryr3, Or5p52, Omp, Pcdhb14, Bcl2l2, Fgf12, Slitrk6, Efr3b, Lrp11,
Il22, Or5k1, Pitpna, Or5v1, Fam185a, Inpp5f, Pak3, 1700003E16Rik, BC049352, Iqub, Fads6, Pcp4l1, Celf4, Slc4a4, Cfap184, Ctif, Or13a22, Acsl6, Scn4b, Spata6l, Trpc3, Or7a42, Or5al7, Slc17a6, F8,
Cerkl, Lrguk, Or14c45, Or13ae2, Or5b109, Plxna3, Gpat3, Gm11992, Agtpbp1, Cnga2, Twist2, Ndrg3, Svop, Ank1, Gnal, Lrriq1, Slc24a2, Or4k47, Cabp4, Or4e5, Or13a20, Or8g19, 1700012B09Rik, Asic1, D130043K22Rik

Study: GSE85329
